Genes Down-Regulated In Expression In The Heart Of Mice Inducibly Expressing Celf1 For 72 H GSE56185
Mus musculus, Enrichr library HDSigDB Mouse 2021

Study: GSE56185
Set type: gene signatures collected for Huntington's disease research
Resource: https://www.hdinhd.org/

Genes (1242):
Aagab, Aarsd1, Aasdh, Abat, Abca3, Abca7, Abcb10, Abcb8, Abcb9, Abcc1, Abcc10, Abcc4, Abcc8, Abcc9, Abcd3, Abhd15, Abhd17c, Abhd2, Abhd6, Ablim1, Ablim2, Abracl, Abtb2, Acaa2, Acacb,
Acad11, Acadm, Acbd4, Ackr3, Aco1, Acot1, Acot11, Acot7, Acox3, Acp6, Acsf3, Acsl1, Acss1, Acss2, Actc1, Actn2, Actr8, Acy3, Acyp2, Adamts15, Adamts3, Adamts7, Adamtsl4, Adck1, Adcy5,
Adcy6, Adcy9, Adgra1, Adgrb2, Adgrl1, Adh5, Adipor1, Adk, Adora1, Adpgk, Adprh, Adprhl1, Adra1a, Adra1b, Agfg2, Agk, Agl, Ahdc1, Aifm2, Aig1, Ajm1, Ak2, Ak4, Alad, Alg3,
Alg6, Alkbh7, Alpk3, Amacr, Amigo1, Amigo3, Anapc5, Angptl3, Angptl6, Ank1, Ank3, Ankrd9, Antkmt, Anxa11, Aox1, Ap1g2, Ap1s1, Ap3s2, Ap5s1, Apbb1, Apc2, Arel1, Arfgap3, Arfgef2, Arhgap20,
Arhgap26, Arhgap44, Arhgap9, Arhgdig, Arhgef10l, Arhgef19, Arhgef7, Arhgef9, Arl2, Armc9, Armh4, Art1, Art5, As3mt, Asap3, Asb10, Asb11, Asb14, Asb15, Asb2, Asb5, Asf1b, Aspscr1, Asrgl1, Atcay,
Atf6, Atg10, Atic, Atp11a, Atp13a2, Atp1a1, Atp6v0a2, Atp9a, Atpaf1, Atrnl1, Auh, Aven, B3glct, Bahcc1, Baiap2l1, Bambi, Banf1, Bbs1, Bcam, Bcdin3d, Bckdhb, Bcl11b, Bcl9, Bdh1, Best3,
Bex6, Bik, Bin3, Blcap, Bloc1s5, Borcs7, Bri3bp, Brwd1, Btbd6, Btbd9, Bzw2, Cacna1c, Cacna1g, Cacna1s, Cacnb1, Cacnb2, Cage1, Caly, Camk2a, Camk2d, Cand2, Capn1, Capn5, Caprin2, Card19,
Carmil3, Casp6, Castor1, Catsper2, Cavin4, Cbln3, Cbx3, Ccdc141, Ccdc9, Ccdc9b, Ccnd2, Ccnd3, Ccndbp1, Ccni, Ccnjl, Ccnq, Ccrl2, Cd28, Cdc42ep3, Cdh13, Cdh16, Cdh2, Cdh24, Cdh4, Cdk2,
Cdk5rap1, Cds2, Celsr1, Celsr2, Cenpa, Cenpx, Cep131, Cep68, Cep78, Cep85, Cerk, Cfap20dc, Chchd3, Chchd6, Chrdl1, Chrm2, Chst3, Ciapin1, Cidea, Cimap1c, Cisd2, Cisd3, Cited2, Clcn1, Clcn4,
Clec4f, Clic4, Clic5, Clstn1, Cmas, Cmss1, Cnga3, Cnnm1, Cntn2, Coa7, Coil, Col11a2, Col4a5, Colgalt2, Commd10, Commd2, Coprs, Coq10a, Coq2, Coq7, Coq8a, Corin, Coro6, Cox10, Cox14,
Cox16, Cox19, Cox7a2, Cpeb3, Cpn2, Cpped1, Cpt1a, Cpt1b, Cracr2a, Cradd, Crhr2, Crip2, Crip3, Crocc, Crot, Cryab, Csdc2, Csrp3, Cstf2, Ctnnal1, Ctnnb1, Cuedc1, Cul9, Cutc, Cux1,
Cux2, Cxcr2, Cxcr4, Cyb561d2, Cyb5b, Cyb5r3, Cyp11a1, Cyp46a1, Daam2, Dag1, Dand5, Dars2, Dbt, Dcaf11, Dclre1a, Dcps, Dctn6, Dcun1d2, Ddc, Ddo, Ddt, Dennd1a, Dennd4b, Dgat2, Dglucy,
Dguok, Dhcr7, Dhdds, Dhdh, Dhrs11, Dhrs3, Dhrs7, Dhrs7c, Dip2c, Dis3l2, Dlx5, Dnaaf5, Dnajc15, Dnajc30, Dnmt1, Dnpep, Dock8, Dok7, Donson, Dpf3, Dph3, Dpysl4, Drosha, Dtd1, Dtna,
Dus2, Dusp10, Dusp18, Dusp23, Dym, Dync2i2, Dynlt2b, Dyrk2, Dysf, E2f8, Ebf3, Ebp, Ech1, Echdc3, Eci1, Ednra, Efnb3, Egfl8, Egln1, Egln3, Ehbp1l1, Ehd4, Eif4ebp1, Eif4g3, Eif5a2,
Elp1, Eml1, Endog, Engase, Eno3, Entpd4, Entpd5, Epha4, Ephb1, Ephx2, Epm2a, Epor, Eps8l2, Ermp1, Esrra, Esrrb, Esrrg, Ethe1, Evl, Extl1, Extl2, Faap100, Fabp3, Fads3, Fads6,
Faf1, Fahd1, Fam110b, Fam131c, Fam151a, Fam78a, Fanca, Fastk, Fblim1, Fbp2, Fbxl4, Fbxo21, Fbxo40, Fbxw4, Fbxw8, Fcgrt, Fdft1, Fem1a, Fgd3, Fgf13, Fgf16, Fgfrl1, Fhl1, Fhl2, Fhod3,
Fign, Fitm1, Fitm2, Fkbp11, Fkbp6, Flad1, Fmn1, Fmo5, Fndc5, Frmd5, Fsd2, Fuom, Furin, Fxyd1, Fyco1, Fzd7, G3bp2, Gal3st3, Galm, Galnt2, Gata6, Gbx2, Gdpd1, Gdpd5, Gfod1,
Ggact, Ggnbp1, Gins4, Gipc1, Gjd3, Glb1, Glb1l2, Gle1, Glul, Gna12, Gnai1, Gnao1, Gnb3, Gnb5, Gng13, Gnpat, Got1, Gpam, Gpd1, Gphn, Gpr137, Gpr157, Gpr158, Gpr19, Gpr20,
Gpsm1, Gpt, Gpt2, Gramd1b, Grb14, Grin2c, Grin2d, Grm1, Grtp1, Gsdma2, Gstm2, Gstm5, Gtf2i, Gtf2ird2, Gypc, Gys1, H6pd, Hacd1, Hacl1, Hacl2, Hcfc1r1, Hcn2, Hcn4, Hcst, Hdac3,
Hdac8, Hdlbp, Heatr3, Heatr5a, Hebp1, Helb, Hemk1, Hemk2, Herpud1, Higd1a, Hira, Hk2, Hlf, Hopx, Hr, Hsd17b4, Hspb7, Htra1, Htra3, Iah1, Iars2, Idh2, Idh3a, Ifrd2, Ift140,
Ift172, Ift70a2, Ift81, Igdcc4, Igf2r, Igsf3, Il15ra, Il22ra1, Il7r, Imp3, Impa1, Impa2, Ino80c, Insig1, Insr, Insyn1, Ints4, Ints7, Intu, Iqgap2, Irs1, Isyna1, Itfg2, Itga9, Itgb1bp1,
Itgb1bp2, Itpa, Itprip, Jph1, Jrk, Kank2, Kcna7, Kcnc1, Kcnd2, Kcnh2, Kcnip2, Kcnj11, Kcnj12, Kcnj3, Kcnj4, Kcnj5, Kcnk3, Kcnn1, Kcnn2, Kcnq1, Kcnv2, Kctd2, Khdrbs3, Khk, Kif16b,
Kifc3, Klf15, Klhdc10, Klhdc8a, Klhl31, Klhl38, Kmt5c, Krabd3, Kremen1, Krt10, L3hypdh, Lage3, Lama5, Lamb3, Large1, Ldha, Ldhb, Lenep, Lep, Leprotl1, Lgals6, Lhpp, Lias, Limch1, Limd1,
Lingo3, Lipc, Lipe, Lipt1, Lix1, Lman2l, Lmo2, Lmo4, Lmo7, Lmod3, Lonp2, Lpcat3, Lpl, Lrp1b, Lrrc1, Lrrc10, Lrrc14b, Lrrc15, Lrrc2, Lrrc20, Lrrc3b, Lrrk1, Lrrn4cl, Lrtm1, Lynx1,
Lyrm9, Lzts3, Mad2l2, Maged2, Magix, Mal, Man1c1, Man2a2, Man2b1, Man2c1, Manba, Map10, Map1lc3a, Map3k21, Map3k4, Map3k5, Mapk10, Mapk14, Mapk4, Mapkapk2, Mapt, Marchf6, Mars2, Mast2, Mavs,
Mccc2, Mcoln1, Mcrip2, Mcrs1, Mdh1, Med24, Mef2c, Metap1d, Metrnl, Mettl15, Mettl17, Mfap3l, Mfhas1, Mfn2, Mgat4b, Mgat5, Mgrn1, Mgst3, Mical3, Mif4gd, Miga2, Mindy4, Mitf, Mlst8, Mlxipl,
Mlycd, Mmd, Mnat1, Morn2, Mospd3, Mov10l1, Mpc1, Mpdu1, Mpi, Mplkipl1, Mppe1, Mpst, Mpv17, Mrgpre, Mrpl3, Mrpl44, Mrpl58, Mrps35, Msantd3, Msh3, Mtap, Mtch1, Mtfp1, Mtfr1l, Mthfd1,
Mttp, Mtus2, Myadm, Myh13, Myh6, Myh7b, Myh8, Myl4, Myl7, Mylk3, Myo5c, Myoc, Myom1, Myorg, Myot, Myzap, Mzt1, Naaladl1, Nadk2, Nagk, Nap1l4, Narf, Nat1, Nceh1, Ndrg2,
Ndst1, Ndufb8, Ndufc2, Ndufs6, Nebl, Nectin2, Nek9, Nelfcd, Neo1, Neurl2, Nhlrc1, Nipa1, Nipal3, Nipsnap2, Nit1, Nkapl, Nlrx1, Nmnat3, Notch4, Npc1, Npepl1, Nphp1, Nprl3, Npy, Nqo1,
Nr0b2, Nr1h3, Nr2f1, Nr3c2, Nsun4, Nt5c1a, Nt5dc2, Ntn1, Nudt16, Nudt4, Nudt6, Nudt7, Nup210, Nup93, Oaz2, Obi1, Ocel1, Ogdhl, Olfml2b, Onecut2, Oplah, Ormdl1, Osbp2, Osbpl3, Osbpl6,
Osgep, Oxsm, P2rx4, P2ry1, P2ry2, P3h4, Pacrgl, Pacsin2, Padi2, Pak5, Palld, Pam, Pamr1, Pank1, Pank4, Paqr4, Paqr7, Paqr9, Parp1, Parvb, Pbx1, Pcbd2, Pcdhga10, Pcp4l1, Pdcd2l,
Pde1b, Pde3a, Pde4a, Pde4d, Pde7b, Pdk1, Pdlim3, Pdlim4, Pdlim5, Pdp2, Pdpr, Pdzrn3, Peli2, Perm1, Pex11a, Pex26, Pex7, Pfkfb1, Pfkl, Pfkm, Pgap3, Pgap4, Pgap6, Pgm1, Pgm5,
Phactr3, Phc1, Phf24, Phf7, Phldb1, Phospho1, Phpt1, Phtf2, Phyhd1, Phyhip, Pi4k2a, Piezo2, Pigo, Pigq, Pip5k1b, Pirt, Pkd2l2, Pkdrej, Pkn3, Plcd3, Plekha6, Plekhb2, Plekhf1, Plin3, Plin4,
Plin5, Pln, Plxna4, Plxnb1, Pnliprp1, Pnpla7, Pold1, Pold2, Poln, Polr3h, Pomk, Ppara, Ppargc1b, Ppif, Ppihl, Ppip5k1, Ppip5k2, Ppm1j, Ppm1l, Ppm1m, Ppp1r12b, Ppp1r3c, Ppp3cc, Ppt2, Pptc7,
Prag1, Prdm13, Prickle1, Prickle3, Prkaca, Prkar1b, Prkca, Prkce, Prkn, Prodh, Prox1, Prpf19, Prr5, Prrt2, Prss41, Prxl2a, Prxl2c, Psen2, Psme1, Pstpip2, Ptdss1, Pter, Ptgds, Ptp4a3, Ptpn3,
Ptprs, Pxmp2, Pxylp1, Pygb, Pygl, Qtman, Rab21, Rab33a, Rab3a, Rab40b, Rabac1, Rabggta, Rabl3, Ralgds, Rangrf, Rap1gap, Rapgef4, Rasl10b, Raver2, Rbfa, Rbm24, Rbm38, Rbpms, Rcan2, Rcor3,
Reep1, Reep6, Retreg1, Retsat, Rfc2, Rfng, Rfx5, Rfxank, Rgma, Rgs11, Rgs2, Rgs6, Rgs7bp, Rhbdd1, Rhd, Rhobtb1, Rhobtb2, Rhot2, Rhpn2, Rilp, Rilpl1, Ripor2, Rmc1, Rmdn2, Rmnd1,
Rnf122, Rnf123, Rnf128, Rnf135, Rnf144b, Rnf207, Rpa1, Rpa2, Rpap2, Rpl3l, Rpp14, Rps6ka2, Rtcb, Rtn4r, Rxra, Rxrg, Sap130, Sars2, Sat2, Schip1, Scn10a, Scn4a, Scn4b, Scn5a, Scrn1,
Scrn3, Scube2, Sdhaf3, Sdhc, Sdhd, Sdsl, Sec31b, Selenbp1, Selenoo, Sell, Sema6c, Septin9, Sergef, Serinc2, Serinc5, Sgcg, Sgsh, Sh3kbp1, Sh3rf2, Shc4, Shisa3, Sik2, Sik3, Sipa1l2, Sir2l1,
Sirt5, Six5, Slc11a2, Slc12a4, Slc12a9, Slc16a6, Slc17a7, Slc17a9, Slc19a1, Slc20a2, Slc22a3, Slc22a5, Slc25a10, Slc25a12, Slc25a13, Slc25a14, Slc25a22, Slc25a23, Slc25a3, Slc25a34, Slc25a4, Slc25a42, Slc25a5, Slc26a6, Slc27a1,
Slc27a4, Slc2a1, Slc2a12, Slc2a4, Slc35e1, Slc35e3, Slc35g1, Slc35h1, Slc36a2, Slc37a3, Slc37a4, Slc38a1, Slc38a3, Slc38a4, Slc3a1, Slc41a3, Slc44a1, Slc44a2, Slc46a1, Slc46a3, Slc49a4, Slc4a3, Slc4a4, Slc5a10, Slc66a1,
Slc6a17, Slc6a8, Slc7a1, Slc7a2, Slc7a4, Slc7a5, Slc7a6, Slc8a1, Slc9a2, Slc9a4, Slc9a8, Slco3a1, Smad9, Smarcd1, Smim14, Smpx, Smtn, Smtnl2, Smyd1, Smyd3, Snap47, Snd1, Snta1, Snx24, Sorbs1,
Sorbs2, Sord, Sox15, Spag8, Spata20, Speg, Spint2, Spsb1, Spta1, Sptb, Sptssa, Srl, Sspn, St3gal2, St3gal3, St3gal4, St3gal5, St6galnac6, Stard3, Stard7, Stard8, Stat5a, Stat5b, Stc2, Stk32b,
Stom, Strip2, Stx12, Svil, Swi5, Syk, Syne3, Syngr1, Synj2, Synpo2l, Syt3, Tab1, Tacc2, Taco1, Tamm41, Tango2, Tango6, Tarbp2, Tbc1d10c, Tbc1d16, Tbc1d22a, Tbc1d4, Tbcd, Tbx5, Tcap,
Tchhl1, Tcp11l2, Tctn2, Tesc, Tg, Tgif2, Them4, Them6, Thnsl2, Thoc6, Thra, Tigar, Timcc, Timm17a, Timm8b, Tle2, Tln2, Tm9sf1, Tmem106c, Tmem109, Tmem117, Tmem131l, Tmem135, Tmem144, Tmem147,
Tmem169, Tmem182, Tmem201, Tmem222, Tmem230, Tmem25, Tmem267, Tmem268, Tmem35b, Tmem37, Tmem38a, Tmem50b, Tmem53, Tmem63a, Tmem65, Tmem86a, Tmem8b, Tmem9, Tmem94, Tmod1, Tmod4, Tmtc1, Tnfaip8, Tnnc1, Tnni3,
Tnnt2, Togaram2, Tom1, Tom1l1, Tox3, Tpo, Trabd2b, Trak1, Trappc1, Trappc2l, Trim35, Trim55, Trim68, Trip10, Trip4, Trmt2b, Trmt5, Trnau1ap, Tsc22d3, Tsen34, Tsfm, Tspan15, Tspan3, Tspan9, Tspyl4,
Ttc12, Ttc13, Ttc34, Ttc38, Tti1, Ttll1, Twf2, Twsg1, Txlnb, Ubac2, Ubap2, Ube2d1, Ube3b, Uchl1, Ucp2, Ung, Uqcrfs1, Uqcrh, Use1, Usp13, Usp2, Vac14, Vamp1, Vdac1, Vgll2,
Vldlr, Vnn1, Vps35l, Vps37b, Vps8, Vsig4, Vti1b, Wars2, Wdfy1, Wdr11, Wdr13, Wdr83, Wdr83os, Wfs1, Wipi1, Wnk2, Wnk4, Wnt2, Wnt5a, Wnt5b, Wwox, Xk, Ybx3, Yipf1, Yipf7,
Zbtb8a, Zcchc10, Zdhhc12, Zdhhc16, Zdhhc3, Zdhhc9, Zfand4, Zfand6, Zfpm2, Zfyve21, Zfyve27, Zhx2, Zmiz1, Zmym3, Zranb3, Zscan20, Zswim9
